Organism: Homo sapiens
Source: Enrichr library LINCS L1000 Chem Pert
Set type: genes differentially expressed after treatment with a drug or compound
Resource: https://clue.io/

Up-regulated or higher (117):
ABCA5, ACAA2, ADAMTS8, ADCY2, ADH5, AK2, AKR1C1, AMACR, AMDHD2, ANK1, AP1S1, APC2, APEH, APOE, ARRB2, ASCL3, ASIC2, ATP2B3, ATXN7L1, AURKA, BATF, BBS9, BCLAF1, BEX4, BNC2,
BSPRY, BTF3P11, C11orf71, C1orf116, C1orf56, C5, CAB39, CBFA2T2, CCDC59, CCL25, CCR9, CDK1, CDX1, CEP104, CHD8, CIAO3, CLN5, COCH, COPZ1, COX7B, DDT, DICER1, DPF2, DSG2, E2F4,
ELF5, ERAP1, ESR1, FRZB, GABBR2, GNL2, GTF2E2, H2BC4, HEMK1, HNF4G, HSP90B1, HSPH1, IFNA2, INKA2, ITCH, ITGA2, ITGB3, KAT7, KCTD14, KDM4C, KIF5B, LAMB1, LAMB4, LAP3, MELK,
MNAT1, MSX1, MVB12B, NFIB, NOLC1, NOTCH1, NR2F6, NREP, ODR4, OPRM1, P4HA2, PATJ, PHGDH, PLCB3, POU3F2, PPP1R14B, PRCP, PRY, PTK2B, RAD50, RBM15B, RPL39L, SLC26A1, SLC27A3, SMNDC1,
SQOR, SRCAP, TAF1A, TANC2, TEX41, TMT1A, UTP14A, YJU2, ZNF586, ZNF783, ZNF787, ZNF79, ZNHIT2, ZNHIT3, ZNHIT6, ZRSR2, ZSCAN12

Down-regulated or lower (49):
GDPD5 HDAC6 CFLAR REEP5 ZNF83 ARHGEF6 CCND3 MAPKBP1 BPHL SUV39H1 MTCL1 ENDOU CARMIL1 DUSP7 ARL4D NR4A3 ZNF821 DOCK9 GTF3A BAX BHLHE40 ARHGAP33 APMAP FAIM ASF1B
CAPG DCAF8 CDKN1C CLTA FUBP1 KYAT3 BAHCC1 SPAG7 APOBEC3G PRPF18 ALDH3B1 HLA-DRA LMX1B IKBKB RBKS HBB DNAH6 ATP2B1 FAM174B CA4 DNASE1L2 PFKL CHEK1 FPGS

Set: CPC006 SKMEL1 6H-parthenolide-20.0
